# genistein-1235

Organism: Homo sapiens
Source: Harmonizome dataset CMAP Signatures of Differentially Expressed Genes for Small Molecules
Set type: small molecule perturbation
Association: gene-small molecule associations by differential expression of gene following small molecule perturbation
Measurement: gene expression by microarray

Increased expression (98):
ACSM3, AGGF1, AHI1, ALDH3B1, ALDOB, ALK, ARHGEF2, BBC3, C1QL1, C1R, CACNG4, CD1E, CD40, CDC14B, CEACAM1, CHI3L1, CHMP6, COL1A2, DHODH, DNAAF1, DOCK6, DPYS, EPOR, ERO1B, FBLN1,
FCGR2C, FGF23, FGFR1, GABRR2, GPC3, GYG2, H2BC15, H4C4, HAUS5, HNRNPDL, HSD17B2, IGF1R, IL11, INO80B, KIF13A, KIF1A, KLF3, KLK10, KMT5A, KRT9, LIG3, LIPG, LMF2, LPCAT3, MLLT10,
MRPS12, MUC5B, NCAPH2, NFATC3, NKTR, NMT1, NTRK2, OASL, OR7E47P, PAFAH2, PAIP2B, PDS5B, PFKFB2, PKP3, PLA2G7, PSD4, PTGES2, RERE, RPP25, RTL10, SC5D, SCAND2P, SEMA5A, SERHL2, SHPK,
SRCAP, SULT1B1, SYNGR1, TAOK2, TAS2R1, TDRKH, TIMM50, TMEM209, TMEM259, TMF1, TNFAIP2, U2AF2, UAP1L1, UBOX5, UGT8, USF2, VCX2, VPS50, WFDC2, WNK1, ZNF358, ZNF76, ZNF778

Decreased expression (97):
ABI3BP, ACADSB, ACTN4, ADAMTS1, AEN, AFAP1, AKR1B10, ARFGAP1, ARHGEF28, ATP8B2, BICRA, C3orf52, CCDC85C, CCL20, CD70, CGREF1, CHST12, CHST15, CORO2A, CSRNP3, CTNNBIP1, CYP20A1, DDIT4, DHX38, DMTN,
DNAAF2, EDC4, EFHD2, EFNA3, GARRE1, GLCE, GPATCH3, H2AC18, H3C8, HOXC10, HYMAI, IL17RA, INCENP, ITPKC, KCNMB3, LPAR3, LYPD1, MAFG, MANEA, MED9, MXD3, NDE1, NDP, NFKBIE, NME5,
OVGP1, P2RY6, PARD6A, PCYT2, PDZD2, PIM2, PIP5K1C, PLEKHM2, POMT2, PPIP5K1, PRPF38B, REEP4, RNF122, RUSC2, SCAMP5, SCEL, SCG5, SCUBE3, SENP7, SERPINB2, SERTAD3, SETD1B, SLC1A3, SLC25A10, SPEG,
SPSB1, SUN2, SUZ12P1, SYNPO, TCTN1, TCTN2, TGFB3, TGFBI, TINAGL1, TRIM9, TSPAN15, UBE2NL, USP6, VPS33A, WDR18, XPNPEP3, ZDHHC11, ZDHHC14, ZNF107, ZNF280D, ZNF408, ZXDC
